# nilutamide-6481

Organism: Homo sapiens
Source: Harmonizome dataset CMAP Signatures of Differentially Expressed Genes for Small Molecules
Set type: small molecule perturbation
Association: gene-small molecule associations by differential expression of gene following small molecule perturbation
Measurement: gene expression by microarray

Increased expression (100):
- ACVR1B (activin A receptor type 1B)
- ADD2 (adducin 2)
- AJAP1 (adherens junctions associated protein 1)
- ALDH1L1 (aldehyde dehydrogenase 1 family member L1)
- ALDH7A1 (aldehyde dehydrogenase 7 family member A1)
- APOBEC2 (apolipoprotein B mRNA editing enzyme catalytic subunit 2)
- BEGAIN (brain enriched guanylate kinase associated)
- CACNA2D1 (calcium voltage-gated channel auxiliary subunit alpha2delta 1)
- CACTIN (cactin, spliceosome C complex subunit)
- CBX8 (chromobox 8)
- CD44 (CD44 molecule (IN blood group))
- CD52 (CD52 molecule)
- CD82 (CD82 molecule)
- CDH6 (cadherin 6)
- CDY1 (chromodomain Y-linked 1)
- CHST2 (carbohydrate sulfotransferase 2)
- CNKSR2 (connector enhancer of kinase suppressor of Ras 2)
- COMT (catechol-O-methyltransferase)
- DESI2 (desumoylating isopeptidase 2)
- DHX35 (DEAH-box helicase 35)
- DIO2 (iodothyronine deiodinase 2)
- DNMT3A (DNA methyltransferase 3 alpha)
- DRC11 (dynein regulatory complex subunit 11)
- DVL3 (dishevelled segment polarity protein 3)
- EFNB3 (ephrin B3)
- EMP1 (epithelial membrane protein 1)
- ERN1 (endoplasmic reticulum to nucleus signaling 1)
- FKBP10 (FKBP prolyl isomerase 10)
- FRMD4A (FERM domain containing 4A)
- FUT6 (fucosyltransferase 6)
- GJB3 (gap junction protein beta 3)
- GNGT1 (G protein subunit gamma transducin 1)
- GPR45 (G protein-coupled receptor 45)
- GPSM3 (G protein signaling modulator 3)
- GRIP2 (glutamate receptor interacting protein 2)
- H3C6 (H3 clustered histone 6)
- HIPK2 (homeodomain interacting protein kinase 2)
- HOXA10 (homeobox A10)
- IBA57 (iron-sulfur cluster assembly factor IBA57)
- ICA1 (islet cell autoantigen 1)
- IFIT5 (interferon induced protein with tetratricopeptide repeats 5)
- IGFBP1 (insulin like growth factor binding protein 1)
- KANK1 (KN motif and ankyrin repeat domains 1)
- KCNMB1 (potassium calcium-activated channel subfamily M regulatory beta subunit 1)
- KRT15 (keratin 15)
- LIN7A (lin-7 cell polarity scaffold A)
- LINC03124 (long independently transcribed non-coding RNA 3124)
- LMOD1 (leiomodin 1)
- LOC157562
- LRP12 (LDL receptor related protein 12)
- MANBA (mannosidase beta)
- MC2R (melanocortin 2 receptor)
- MIP (major intrinsic protein of lens fiber)
- MMP3 (matrix metallopeptidase 3)
- MYL4 (myosin light chain 4)
- N4BP2L1 (NEDD4 binding protein 2 like 1)
- NADK (NAD kinase)
- NF2 (NF2, moesin-ezrin-radixin like (MERLIN) tumor suppressor)
- NFATC3 (nuclear factor of activated T cells 3)
- NKX3-2 (NK3 homeobox 2)
- NPY4R (neuropeptide Y receptor Y4)
- PALM (paralemmin)
- PARVB (parvin beta)
- PAX2 (paired box 2)
- PITX1 (paired like homeodomain 1)
- POU6F2 (POU class 6 homeobox 2)
- PPFIA3 (PPFI scaffold protein A3)
- PPIL2 (peptidylprolyl isomerase like 2)
- PROM1 (prominin 1)
- PTHLH (parathyroid hormone like hormone)
- RANBP1 (RAN binding protein 1)
- RNF122 (ring finger protein 122)
- RNF6 (ring finger protein 6)
- SAMD4A (sterile alpha motif domain containing 4A)
- SDC3 (syndecan 3)
- SGCE (sarcoglycan epsilon)
- SH2B3 (SH2B adaptor protein 3)
- SIX1 (SIX homeobox 1)
- SLC7A8 (solute carrier family 7 member 8)
- SNAPC2 (small nuclear RNA activating complex polypeptide 2)
- SOCS3 (suppressor of cytokine signaling 3)
- SOS1 (SOS Ras/Rac guanine nucleotide exchange factor 1)
- SPTBN5 (spectrin beta, non-erythrocytic 5)
- SPTLC2 (serine palmitoyltransferase long chain base subunit 2)
- SULT1C2 (sulfotransferase family 1C member 2)
- TAPBP (TAP binding protein)
- TCF7L1 (transcription factor 7 like 1)
- TENM4 (teneurin transmembrane protein 4)
- TMEM242 (transmembrane protein 242)
- TMEM259 (transmembrane protein 259)
- TRIM21 (tripartite motif containing 21)
- TSBP1 (testis expressed basic protein 1)
- TUBA3C (tubulin alpha 3c)
- UGT8 (UDP glycosyltransferase 8)
- VAC14 (VAC14 component of PIKFYVE complex)
- VPS13D (vacuolar protein sorting 13 homolog D)
- WHRN (whirlin)
- ZFAND5 (zinc finger AN1-type containing 5)
- ZNF222 (zinc finger protein 222)
- ZNF384 (zinc finger protein 384)

Decreased expression (98):
- ABCC2 (ATP binding cassette subfamily C member 2)
- ACAD10 (acyl-CoA dehydrogenase family member 10)
- ADAM15 (ADAM metallopeptidase domain 15)
- ADTRP (androgen dependent TFPI regulating protein)
- AFAP1 (actin filament associated protein 1)
- ALOX12P2 (arachidonate 12-lipoxygenase pseudogene 2)
- AMH (anti-Mullerian hormone)
- AMPD3 (adenosine monophosphate deaminase 3)
- APOC4 (apolipoprotein C4)
- APOD (apolipoprotein D)
- ARC (activity regulated cytoskeleton associated protein)
- ARHGEF28 (Rho guanine nucleotide exchange factor 28)
- ARID3B (AT-rich interaction domain 3B)
- ATXN2 (ataxin 2)
- BFSP1 (beaded filament structural protein 1)
- C10orf95 (chromosome 10 open reading frame 95)
- CABYR (calcium binding tyrosine phosphorylation regulated)
- CCRL2 (C-C motif chemokine receptor like 2)
- CD3D (CD3 delta subunit of T-cell receptor complex)
- CEL (carboxyl ester lipase)
- CHRM3 (cholinergic receptor muscarinic 3)
- CLDN17 (claudin 17)
- CRLF1 (cytokine receptor like factor 1)
- CTSE (cathepsin E)
- CWF19L1 (CWF19 like cell cycle control factor 1)
- CYP26A1 (cytochrome P450 family 26 subfamily A member 1)
- CYP2R1 (cytochrome P450 family 2 subfamily R member 1)
- DNAJA4 (DnaJ heat shock protein family (Hsp40) member A4)
- DNAJC28 (DnaJ heat shock protein family (Hsp40) member C28)
- EAF2 (ELL associated factor 2)
- ETAA1 (ETAA1 activator of ATR kinase)
- EXO5 (exonuclease 5)
- F2R (coagulation factor II thrombin receptor)
- FBXL7 (F-box and leucine rich repeat protein 7)
- FGF23 (fibroblast growth factor 23)
- FGL1 (fibrinogen like 1)
- FSCN1 (fascin actin-bundling protein 1)
- GLDC (glycine decarboxylase)
- GNG7 (G protein subunit gamma 7)
- GTF3C5 (general transcription factor IIIC subunit 5)
- H2AC15 (H2A clustered histone 15)
- HERC3 (HECT and RLD domain containing E3 ubiquitin protein ligase 3)
- HNRNPA3P1 (heterogeneous nuclear ribonucleoprotein A3 pseudogene 1)
- HOXC8 (homeobox C8)
- IDI2-AS1 (IDI2 antisense RNA 1)
- IGSF1 (immunoglobulin superfamily member 1)
- IL12RB1 (interleukin 12 receptor subunit beta 1)
- INCENP (inner centromere protein)
- INO80D (INO80 complex subunit D)
- IRF2BP1 (interferon regulatory factor 2 binding protein 1)
- ITGB7 (integrin subunit beta 7)
- KCNF1 (potassium voltage-gated channel modifier subfamily F member 1)
- KCNN4 (potassium calcium-activated channel subfamily N member 4)
- LAMP3 (lysosome associated membrane protein 3)
- LOC390998
- LPXN (leupaxin)
- METTL16 (methyltransferase 16, RNA N6-adenosine)
- MITF (melanocyte inducing transcription factor)
- MYBBP1A (MYB binding protein 1a)
- NEAT1 (nuclear paraspeckle assembly transcript 1)
- NFE2L3 (NFE2 like bZIP transcription factor 3)
- NUP62CL (nucleoporin 62 C-terminal like)
- ONECUT2 (one cut homeobox 2)
- OPRPN (opiorphin prepropeptide)
- OR7E47P (olfactory receptor family 7 subfamily E member 47 pseudogene)
- P2RY1 (purinergic receptor P2Y1)
- PADI1 (peptidyl arginine deiminase 1)
- PCDHGB5 (protocadherin gamma subfamily B, 5)
- PIK3R2 (phosphoinositide-3-kinase regulatory subunit 2)
- PLD2 (phospholipase D2)
- PMCHL1 (pro-melanin concentrating hormone like 1 (pseudogene))
- PODXL2 (podocalyxin like 2)
- POM121 (POM121 transmembrane nucleoporin)
- PPT2 (palmitoyl-protein thioesterase 2)
- PRELID3A (PRELI domain containing 3A)
- PRSS50 (serine protease 50)
- RNF2 (ring finger protein 2)
- SLC44A1 (solute carrier family 44 member 1)
- SLC46A3 (solute carrier family 46 member 3)
- SLC9A5 (solute carrier family 9 member A5)
- SPAG4 (sperm associated antigen 4)
- SPATA1 (spermatogenesis associated 1)
- STIM1 (stromal interaction molecule 1)
- STX5 (syntaxin 5)
- SUZ12P1 (SUZ12 pseudogene 1)
- TBL1XR1 (TBL1X/Y related 1)
- TMPRSS3 (transmembrane serine protease 3)
- TRMT9B (tRNA methyltransferase 9B (putative))
- TTC33 (tetratricopeptide repeat domain 33)
- VCPIP1 (valosin containing protein interacting protein 1)
- VHL (von Hippel-Lindau tumor suppressor)
- WDR25 (WD repeat domain 25)
- XDH (xanthine dehydrogenase)
- ZDHHC14 (zDHHC palmitoyltransferase 14)
- ZNF350 (zinc finger protein 350)
- ZNF428 (zinc finger protein 428)
- ZNF446 (zinc finger protein 446)
- ZNF480 (zinc finger protein 480)
